Organism: Homo sapiens
Source: Harmonizome dataset Tahoe Therapeutics Tahoe 100M Perturbation Atlas
Set type: drug perturbation
Association: gene-drug perturbation associations by differential expression of gene following drug perturbation
Measurement: gene expression by RNA-seq

Increased expression (100):
EFNA5, ASPH, AKAP12, NALF1, NAV1, PBX3, KIAA1549L, HSP90AA1, MSN, MCL1, GPC6, PTK2, TRIO, KCNMA1, MYO10, CDH13, IMMP2L, PTPRD, AGAP1, FLNB, SLC8A1, MACF1, GBE1, PITPNC1, CHST11,
SDCCAG8, PTPRG, KDM4C, RAD51B, FMNL2, KIAA1217, ATXN1, HIVEP2, SIPA1L3, ITGA6, NRIP1, DOCK5, HMGA2, PPFIBP1, TANC2, SAMD3, ZSWIM6, APLP2, PLEKHA5, GNPDA1, PRELID2, TPM3, NCOR2, MAPKAP1, MGAT5,
HNRNPA2B1, EGFR, NLGN1, HSPH1, POTEF, SSH2, ASAP1, ITPR2, NDRG1, PCBP2, PKM, EXOC4, EGR1, DNAJA1, APBB2, SPATS2L, LOXL2, MBD5, PLEC, SUPT3H, CMIP, LPP, ENO1, MAP2K1, SMAD3,
TBC1D5, ANO6, KLF12, RARB, ENO2, MKI67, JARID2, PHACTR1, UBA6, ITGA2, CENPF, PACS1, MYH9, MYCBP2, INTS6, TTC3, LIMCH1, PRKCE, SHB, BABAM2, MLLT3, TENM2, USP34, CTNNA1, RPTOR

Decreased expression (100):
GAPDH, TMSB10, EIF1, LOC112694756, YBX3, RAD21, ACTG1, SMURF2, FTL, NAMPT, KYNU, RPL23, ENKUR, DTNA, FRMD6, KDM3A, CFAP251, RBM39, VIM, WDR43, SPAG9, OSMR, CALD1, MARCHF6, ELL2,
RPS19, EIF4A1, HSPA5, TAF1D, MCTP1, CDK17, ZNF207, ANXA2, KLF6, PNISR, RPL26, RPS6, WDR45B, MMP12, BTG1, H1-0, WSB1, RPL32, RPL30, RPLP1, NF1, RPL12, TSC22D2, ATP13A3, GNAS,
PAWR, RPL8, ERBIN, MT2A, USP15, EIF3E, RPLP0, ADAM9, UBR5, RPL36, NUP58, RPL19, APP, EPB41L2, RPS24, LMAN1, TPT1, CAMK2D, HAS2, ABI1, RPL34, RPL35A, TXNRD1, ZNF217, RLF,
ANKRD28, EIF3H, CMSS1, UGCG, ERO1A, MAP3K2, PABPC1, PAN3, HSP90B1, RAB3GAP1, RPL11, WDR26, RPL17-C18orf32, POLR2A, LIMA1, TFRC, IFI16, CANX, CNOT2, NPC1, LATS2, ARID4B, PNRC1, SERINC1, ZFR

Set: Retinoic acid_LOX-IMVI
Retinoic acid perturbation in LOX-IMVI cell line (Tahoe Therapeutics)
